Organism: Homo sapiens
Source: Harmonizome dataset NIBR DRUG-seq U2OS MoA Box Gene Expression Profiles
Set type: drug perturbation
Association: gene-drug perturbation associations by differential expression of gene following drug perturbation
Measurement: gene expression by RNA-seq

Increased expression (16):
UBC, UXT, LGALS1, S100A6, RPL35, PSMA7, PPDPF, RPS14, RPL10A, RPL30, MRPL41, NENF, RPS19, PTRHD1, PSMB6, MRPL21

Gene set: BE-79-PQ70_0.01uM
Dose=0.01uM, 1-[3-Amino-6-(3,4,5-Trimethoxyphenyl)pyrazin-2-Yl]piperidine-4-Carboxylic Acid, NEK2 gene inhibitor targeting NEK2 (Novartis, 46926535)
Link: https://pubchem.ncbi.nlm.nih.gov/compound/46926535
